Organism: Homo sapiens
Source: Harmonizome dataset CM4AI KOLF21J CRISPRi Gene Perturbation Atlas
Set type: gene perturbation
Association: gene-gene perturbation associations by differential expression of gene A following perturbation of gene B
Measurement: gene expression by RNA-seq

Increased expression (253):
PDLIM7 GABRA4 SSTR5 NUGGC MYOM2 YPEL4 CA6 OTUD6A KRTAP4-12 GBP3 NRROS ADH1B SIGLEC5 LILRB3 HYAL4 CASP4 TM4SF20 IL5RA UMOD UCP1 PDE7B PAX9 ARHGAP30 TAS2R60 ABCG5
C9orf152 PRDM16 C2orf78 RTP3 FAM9C SGCA ACRBP RHOJ PSD2 NAGLU ARL4C MPO ATOH8 CDK17 CRH CPB1 GIPC3 SELP DERPC S100A1 TMEM127 GNRHR RFX6 TOMT IL37
CNTN6 S100G FOXI2 FAM186A LECT2 CREB3L3 SDR16C5 PGC IL5 LRIT1 TMCO2 CLDN22 C6 VCX3A CSF1 UGT2A1 DLK2 MOV10L1 ROPN1 TUBA4B LRRC73 TIMD4 OOSP2 BLNK CSNK2A2IP
TFF2 DNAJC5B GPR52 IZUMO3 SLC46A2 HCRTR1 PGAM2 MUC1 TSGA13 CAPN9 RAX ZACN CTDSPL2 COX4I2 OR8D4 PDF C4orf17 TUBA3D PCDHB13 KRT86 GGT6 ACTL10 NOC3L GJA5 HGD
ADORA3 ISL1 LITAFD TEKT5 NRIP2 CHRNA1 TBX2 HLA-DQA1 NEIL3 SHE ZC3H12C ISL2 LMOD2 C2CD4B CTAGE4 ODAPH MKRN3 CMKLR2 HAVCR1 TEX53 EXOC1L C11orf16 POU2AF1 EMP3 EPHA5
RBM24 LGALS14 STOM KCNA2 KCNA5 CPN2 LRRN4 ADRA2A GJC2 GOLGA8N PDK4 NLRP14 RIBC1 QRFP CIMIP2C HTR1B B4GALNT2 SYNGR4 GPR62 GPR65 CTSF LHX5 CTRB1 LYPD5 CCDC177
AHSG KCNJ10 CHRM1 FITM1 ADGRF1 PRRX1 STMND1 TBC1D28 SHOX RUFY4 ITPKA PTCRA MMP13 ANGPTL5 TBXT OR10G3 SDSL BPIFC KCTD4 PTGDR DUOXA1 ANKRD62 LRCOL1 PCDHGB1 MYF5
DUSP26 CATSPERZ JAML DNAJB13 SHOX2 DNAAF8 SMIM22 PMP2 CDC20B ESAM LRRCC1 APOLD1 NDUFS1 PSD3 EIF2S3 C16orf86 PSMA5 OTUD5 GALR3 ATM PEX13 FRRS1L TEX30 PLS1 COL27A1
GRID2IP EHD1 TOM1 COL4A2 ERCC5 GOLT1B DDX23 MAMLD1 PRSS3 FBXO30 HBEGF DDX60 MACIR ZNF827 CHD8 EXOSC10 XAB2 ATF6B MRPL32 DNAJB14 CHMP2A SLC38A10 CFAP97 PCGF2 SLC9A7
SMO LDB1 MRPS28 SLC16A4 AMT ATP13A1 PTPRG ITGB8 HSPA14 SPRY2 CUL2 NELFE ABHD12B NDUFA5 MAGI2 PTK2 TBC1D10A EIF2AK4 SEC13 RNF13 TEKT3 RNF144A GAK AK7 IRF7
UQCC2 NTM CAMTA1

Decreased expression (97):
- AHNAK2 (AHNAK nucleoprotein 2)
- SLC22A6 (solute carrier family 22 member 6)
- NR4A2 (nuclear receptor subfamily 4 group A member 2)
- CCDC87 (coiled-coil domain containing 87)
- LDHAL6A (lactate dehydrogenase A like 6A)
- BTBD18 (BTB domain containing 18)
- ZNF396 (zinc finger protein 396)
- PPP1R3E (protein phosphatase 1 regulatory subunit 3E)
- IFNE (interferon epsilon)
- SMIM10L1 (small integral membrane protein 10 like 1)
- CLCNKB (chloride voltage-gated channel Kb)
- KCNH7 (potassium voltage-gated channel subfamily H member 7)
- KANK1 (KN motif and ankyrin repeat domains 1)
- PRSS50 (serine protease 50)
- ZMYND10 (zinc finger MYND-type containing 10)
- ITIH4 (inter-alpha-trypsin inhibitor heavy chain 4)
- PGBD4 (piggyBac transposable element derived 4)
- ADAT3 (adenosine deaminase tRNA specific 3)
- C9orf43 (chromosome 9 open reading frame 43)
- ZNF25 (zinc finger protein 25)
- LIX1 (limb and CNS expressed 1)
- PRB2 (proline rich protein BstNI subfamily 2)
- IL1RAPL2 (interleukin 1 receptor accessory protein like 2)
- ACOT6 (acyl-CoA thioesterase 6)
- ABCC9 (ATP binding cassette subfamily C member 9)
- AP5S1 (adaptor related protein complex 5 subunit sigma 1)
- N4BP2 (NEDD4 binding protein 2)
- CSTL1 (cystatin like 1)
- TCL1B (TCL1 family AKT coactivator B)
- BRINP2 (BMP/retinoic acid inducible neural specific 2)
- MOGAT3 (monoacylglycerol O-acyltransferase 3)
- DLX4 (distal-less homeobox 4)
- LAGE3 (L antigen family member 3)
- AQP3 (aquaporin 3 (Gill blood group))
- ADAP2 (ArfGAP with dual PH domains 2)
- SLC38A8 (solute carrier family 38 member 8)
- S100A14 (S100 calcium binding protein A14)
- KCNS1 (potassium voltage-gated channel modifier subfamily S member 1)
- ACSBG2 (acyl-CoA synthetase bubblegum family member 2)
- KLK5 (kallikrein related peptidase 5)
- P2RY12 (purinergic receptor P2Y12)
- GABRB1 (gamma-aminobutyric acid type A receptor subunit beta1)
- P2RX3 (purinergic receptor P2X 3)
- FAIM2 (Fas apoptotic inhibitory molecule 2)
- GBX1 (gastrulation brain homeobox 1)
- TMEM168 (transmembrane protein 168)
- ACOX2 (acyl-CoA oxidase 2)
- P2RX2 (purinergic receptor P2X 2)
- CLIC5 (CLIC family member 5)
- DNAH12 (dynein axonemal heavy chain 12)
- NLRC3 (NLR family CARD domain containing 3)
- DNAI3 (dynein axonemal intermediate chain 3)
- ARID5A (AT-rich interaction domain 5A)
- PCNP (PEST proteolytic signal containing nuclear protein)
- CCDC158 (coiled-coil domain containing 158)
- MAST2 (microtubule associated serine/threonine kinase 2)
- COX8A (cytochrome c oxidase subunit 8A)
- COPS8 (COP9 signalosome subunit 8)
- POR (cytochrome p450 oxidoreductase)
- DNAJC18 (DnaJ heat shock protein family (Hsp40) member C18)
- LRRC58 (leucine rich repeat containing 58)
- EFCAB5 (EF-hand calcium binding domain 5)
- LRRTM1 (leucine rich repeat transmembrane neuronal 1)
- PRADC1 (protease associated domain containing 1)
- GJA1 (gap junction protein alpha 1)
- PARVB (parvin beta)
- PPP1R9A (protein phosphatase 1 regulatory subunit 9A)
- SLC25A53 (solute carrier family 25 member 53)
- STIP1 (stress induced phosphoprotein 1)
- FAM133A (family with sequence similarity 133 member A)
- SRGAP2C (SLIT-ROBO Rho GTPase activating protein 2C)
- CACNA1C (calcium voltage-gated channel subunit alpha1 C)
- CCDC33 (coiled-coil domain containing 33)
- SLC7A7 (solute carrier family 7 member 7)
- MRPL40 (mitochondrial ribosomal protein L40)
- H1-1 (H1.1 linker histone, cluster member)
- RESF1 (retroelement silencing factor 1)
- CDKN2AIP (CDKN2A interacting protein)
- LCOR (ligand dependent nuclear receptor corepressor)
- ZNF879 (zinc finger protein 879)
- LIPE (lipase E, hormone sensitive type)
- GON4L (gon-4 like)
- CFAP73 (cilia and flagella associated protein 73)
- FBXO31 (F-box protein 31)
- CTSK (cathepsin K)
- TIAM1 (TIAM Rac1 associated GEF 1)
- XPOT (exportin for tRNA)
- RAP2B (RAP2B, member of RAS oncogene family)
- ZNF320 (zinc finger protein 320)
- SORBS3 (sorbin and SH3 domain containing 3)
- FBXO41 (F-box protein 41)
- PSMC5 (proteasome 26S subunit, ATPase 5)
- CTR9 (CTR9 component of Paf1/RNA polymerase II complex)
- HIVEP1 (HIVEP zinc finger 1)
- MPP2 (MAGUK p55 scaffold protein 2)
- POMT1 (protein O-mannosyltransferase 1)
- DBF4B (DBF4B-CDC7 kinase regulatory subunit)

Set: PHF5A
PHD finger protein 5A. This gene encodes a subunit of the splicing factor 3b protein complex. Splicing factor 3b, together with splicing factor 3a and a 12S RNA unit, forms the U2 small nuclear ribonucleoproteins complex (U2 snRNP). The splicing factor 3b/3a complex binds pre-mRNA upstream of the intron's branch site in a sequence-independent manner and may anchor the U2 snRNP to the pre-mRNA. The protein encoded by this gene contains a PHD-finger-like domain that is flanked by highly basic N- and C-termini. This protein belongs to the PHD-finger superfamily and may act as a chromatin-associated protein. This gene has several pseudogenes on different chromosomes. [provided by RefSeq, Jul 2008] (NCBI Entrez Gene Database, 84844)
